Set: CPC009 MCF7 6H-BRD-K77547920-10.0
Species: Homo sapiens
Database: Enrichr library LINCS L1000 Chem Pert
Set type: genes differentially expressed after treatment with a drug or compound
Resource: https://clue.io/

Up-regulated or higher (84):
- CRLF2 (cytokine receptor like factor 2)
- KIRREL1 (kirre like nephrin family adhesion molecule 1)
- CD40 (CD40 molecule)
- CACNG5 (calcium voltage-gated channel auxiliary subunit gamma 5)
- DICER1 (dicer 1, ribonuclease III)
- SYNGR3 (synaptogyrin 3)
- CLN8 (CLN8 transmembrane ER and ERGIC protein)
- C2CD5 (C2 calcium dependent domain containing 5)
- FGF5 (fibroblast growth factor 5)
- BTN3A3 (butyrophilin subfamily 3 member A3)
- ATP6V1E1 (ATPase H+ transporting V1 subunit E1)
- HSP90B1 (heat shock protein 90 beta family member 1)
- AMZ2 (archaelysin family metallopeptidase 2)
- CEP76 (centrosomal protein 76)
- LOXL1 (lysyl oxidase like 1)
- ELAC2 (elaC ribonuclease Z 2)
- CLN3 (CLN3 lysosomal/endosomal transmembrane protein, battenin)
- CLDN7 (claudin 7)
- GOLGA2 (golgin A2)
- DPYSL3 (dihydropyrimidinase like 3)
- TMEM258 (transmembrane protein 258)
- FBXL12 (F-box and leucine rich repeat protein 12)
- REEP5 (receptor accessory protein 5)
- JUN (Jun proto-oncogene, AP-1 transcription factor subunit)
- HEMK1 (HemK methyltransferase 1, mitochondrial release factors N(5)-glutamine)
- ARHGAP25 (Rho GTPase activating protein 25)
- HLF (HLF transcription factor, PAR bZIP family member)
- CDC40 (cell division cycle 40)
- ESR1 (estrogen receptor 1)
- DR1 (down-regulator of transcription 1)
- IGHM (immunoglobulin heavy constant mu)
- CCR3 (C-C motif chemokine receptor 3)
- BMP8B (bone morphogenetic protein 8b)
- RITA1 (RBPJ interacting and tubulin associated 1)
- ERGIC3 (ERGIC and golgi 3)
- GLP2R (glucagon like peptide 2 receptor)
- JPT2 (Jupiter microtubule associated homolog 2)
- DBH (dopamine beta-hydroxylase)
- CD81 (CD81 molecule)
- HNF4G (hepatocyte nuclear factor 4 gamma)
- APOBR (apolipoprotein B receptor)
- EP300 (EP300 lysine acetyltransferase)
- HEBP1 (heme binding protein 1)
- HLTF (helicase like transcription factor)
- C6orf62 (chromosome 6 open reading frame 62)
- ADH5 (alcohol dehydrogenase 5 (class III), chi polypeptide)
- NREP (neuronal regeneration related protein)
- C11ORF48
- APEH (acylaminoacyl-peptide hydrolase)
- CCDC106 (coiled-coil domain containing 106)
- CHMP1B (charged multivesicular body protein 1B)
- ASRGL1 (asparaginase and isoaspartyl peptidase 1)
- UTP25 (UTP25 small subunit processome component)
- NPDC1 (neural proliferation, differentiation and control 1)
- SH3BP5 (SH3 domain binding protein 5)
- PTPN1 (protein tyrosine phosphatase non-receptor type 1)
- FPGS (folylpolyglutamate synthase)
- ATXN2L (ataxin 2 like)
- SPATA6 (spermatogenesis associated 6)
- ZNF586 (zinc finger protein 586)
- SYK (spleen associated tyrosine kinase)
- CNPY2 (canopy FGF signaling regulator 2)
- AP2S1 (adaptor related protein complex 2 subunit sigma 1)
- UBE2C (ubiquitin conjugating enzyme E2 C)
- XYLB (xylulokinase)
- MELK (maternal embryonic leucine zipper kinase)
- FAM149B1 (family with sequence similarity 149 member B1)
- ERLIN1 (ER lipid raft associated 1)
- CCL25 (C-C motif chemokine ligand 25)
- PKP3 (plakophilin 3)
- PTK2B (protein tyrosine kinase 2 beta)
- HSPH1 (heat shock protein family H (Hsp110) member 1)
- STIMATE (STIM activating enhancer)
- CYP2J2 (cytochrome P450 family 2 subfamily J member 2)
- PPP1CC (protein phosphatase 1 catalytic subunit gamma)
- CACNG4 (calcium voltage-gated channel auxiliary subunit gamma 4)
- CDH3 (cadherin 3)
- ALDOB (aldolase, fructose-bisphosphate B)
- ADAM10 (ADAM metallopeptidase domain 10)
- HOMER2 (homer scaffold protein 2)
- MBNL1 (muscleblind like splicing regulator 1)
- ADCY2 (adenylate cyclase 2)
- CDHR1 (cadherin related family member 1)
- HNRNPA3 (heterogeneous nuclear ribonucleoprotein A3)

Down-regulated or lower (67):
- ABCC6 (ATP binding cassette subfamily C member 6)
- ADCY9 (adenylate cyclase 9)
- ADGRG1 (adhesion G protein-coupled receptor G1)
- ALOX5AP (arachidonate 5-lipoxygenase activating protein)
- AMELY (amelogenin Y-linked)
- ANAPC5 (anaphase promoting complex subunit 5)
- ARMH3 (armadillo like helical domain containing 3)
- AUP1 (AUP1 lipid droplet regulating VLDL assembly factor)
- B4GALT3 (beta-1,4-galactosyltransferase 3)
- BAIAP3 (BAI1 associated protein 3)
- CALY (calcyon neuron specific vesicular protein)
- CASP10 (caspase 10)
- CCDC33 (coiled-coil domain containing 33)
- CCDC40 (coiled-coil domain 40 molecular ruler complex subunit)
- CCKBR (cholecystokinin B receptor)
- CCL8 (C-C motif chemokine ligand 8)
- CDX4 (caudal type homeobox 4)
- CHPT1 (choline phosphotransferase 1)
- CNIH1 (cornichon family member 1)
- COPB2 (coat protein complex I subunit beta 2)
- COPS8 (COP9 signalosome subunit 8)
- CR2 (complement C3d receptor 2)
- DBP (D-box binding PAR bZIP transcription factor)
- DENND3 (DENN domain containing 3)
- DHRS12 (dehydrogenase/reductase 12)
- DHRS7 (dehydrogenase/reductase 7)
- DRD1 (dopamine receptor D1)
- DSP (desmoplakin)
- DUSP3 (dual specificity phosphatase 3)
- EGFR (epidermal growth factor receptor)
- EIF5A (eukaryotic translation initiation factor 5A)
- EPB41L1 (erythrocyte membrane protein band 4.1 like 1)
- ESRRA (estrogen related receptor alpha)
- ETF1 (eukaryotic translation termination factor 1)
- FBN2 (fibrillin 2)
- GNPAT (glyceronephosphate O-acyltransferase)
- GPD2 (glycerol-3-phosphate dehydrogenase 2)
- GPR88 (G protein-coupled receptor 88)
- IARS2 (isoleucyl-tRNA synthetase 2, mitochondrial)
- IDS (iduronate 2-sulfatase)
- IGF2R (insulin like growth factor 2 receptor)
- IL1R1 (interleukin 1 receptor type 1)
- KIAA0509
- KLK13 (kallikrein related peptidase 13)
- LINC00574 (long independently transcribed non-coding RNA 574)
- MAP7D1 (MAP7 domain containing 1)
- MSH6 (mutS homolog 6)
- MTCL1 (microtubule crosslinking factor 1)
- NALF2 (NALCN channel auxiliary factor 2)
- NAV2 (neuron navigator 2)
- NAXD (NAD(P)HX dehydratase)
- NHLRC2 (NHL repeat containing 2)
- NOTCH1 (notch receptor 1)
- NPAS2 (neuronal PAS domain protein 2)
- NPY (neuropeptide Y)
- PAGR1 (PAXIP1 associated glutamate rich protein 1)
- PIN1P1 (peptidylprolyl cis/trans isomerase, NIMA-interacting 1 pseudogene 1)
- PRUNE1 (prune exopolyphosphatase 1)
- RELB (RELB proto-oncogene, NF-kB subunit)
- SASH3 (SAM and SH3 domain containing 3)
- SRCAP (Snf2 related CREBBP activator protein)
- SUB1 (SUB1 regulator of transcription)
- TAF6 (TATA-box binding protein associated factor 6)
- TP53BP1 (tumor protein p53 binding protein 1)
- WASHC3 (WASH complex subunit 3)
- WDR83OS (WD repeat domain 83 opposite strand)
- YRDC (yrdC N6-threonylcarbamoyltransferase domain containing)
